LOX-1_OE_GDS4262_435_human_HAECT - aortic endothelial cell line - 24 Hours
Homo sapiens, Harmonizome dataset GEO Signatures of Differentially Expressed Genes for Gene Perturbations

Study: GDS4262
Link: http://www.ncbi.nlm.nih.gov/geo/query/acc.cgi?acc=GDS4262
Set type: gene perturbation
Association: gene-gene associations by differential expression of gene A following perturbation of gene B
Measurement: gene expression by microarray

Increased expression (225):
LOC374890, DEGS1, PARS2, CCDC54, TUBBP5, DIS3L2, MTFR1L, LOC285074, ZFP14, RALY, GAGE1, SLC38A7, PCDHB13, TRAPPC4, IP6K2, LINC01089, CBX1, SNRPA, IL26, SOX7, B3GALT5, LOC101928460, DEPDC4, HTRA4, MRPL32,
COXFA4L2, SENP2, NFIC, RNF41, ERO1A, HDHD5-AS1, EIF4H, SLC3A2, ZNF461, CEP295, MAGEA3, OTUB1, SUCNR1, ZYX, BFSP2, DYNLRB2, LOC100130815, PDPK1, SLC10A4, CDK15, TAS2R16, FGF13, ZNF337, HS3ST4, AIPL1,
CEACAM8, CHRM3-AS2, IL22RA2, LOC100132207, NGB, LOC149703, RPAIN, GYS2, KRT27, GTF2B, RUSC2, JMY, VASP, GRTP1, GPR85, IRX5, KIF28P, LOC101929680, SIAH3, DCAF4L2, CARM1, PCNP, AREG, CLC, PPP1R1A,
PPBPP2, NMUR2, DAOA-AS1, CTSK, ANKRD30BP2, LINC00298, ZNF766, DACT2, LOC100506895, REEP6, GJA8, GGT5, TLR5, ZNF705G, IKZF2, NKAPL, UFSP1, LOC100506016, KRTAP2-2, CCR1, A2M-AS1, HDC, WNT16, MYO6, LGALS9,
NUDT15, KCTD14, SLC7A13, LRRC58, LOC285628, KIR2DS1, PSMC5, LOC146795, ZNF630, SURF4, IL17B, KANK1, LINC00710, VSIG10, DNAJC30, POLRMTP1, GPR88, LOC100506730, GRIA3, LINC01096, CASTOR3P, LOC101928988, ERVMER61-1, BTF3P11, PIK3CG,
CWC15, LOC101929504, ZNF295-AS1, WFDC10B, LIMK2, RUNX3, ARHGEF26-AS1, AIF1L, LOC100130458, LOC283484, GALM, LOC100287590, ABR, LRP10, SPANXB1, RFFL, LOC100505622, PCDHB2, CCDC74B, LOC340340, WDR1, GPR18, PLA2G10, PRICKLE2-AS3, COQ6,
LOC389906, ZNF747, LOC101929210, IGLV4-3, PTGR2, SLCO2A1, TMBIM6, LINC02877, DPPA3, SLU7, FUS, ZNF850, NAV2-IT1, FDX1, LPO, HBD, HOXB7, GNAS, LOC101927849, RRBP1, RPP14, LOC101928495, VAC14-AS1, MIR3663HG, MAP10,
FLJ35700, LOC440117, GPATCH8, MAP1B, PEBP1, LOC100132661, UBE2S, MT-CO2, RIPPLY2, TK2, PDZRN4, CAND2, NLRP14, SLC4A10, BTNL8, MCM4, DNM3OS, DHDH, DGCR8, GPRASP3, H1-9P, LRCH3, IZUMO1, PLXDC2, TAS2R1,
SLC9A2, CSTF3-DT, SESN1, EGFEM1P, LOC101927934, GGT2P, CIMAP3, LINC00477, RASSF9, LOC101928767, COL9A3, OXA1L, LBH, PBOV1, CATSPER3, FCRLB, SLC35B1, SAAL1, LINC00700, ARL10, PHB2, DKC1, TNFSF14, DNAJC5G, OR7E87P

Decreased expression (250):
ABCF2 ACSL1 ADAM6 ADAMTS9-AS2 ADAMTSL5 ADCY2 AFDN-DT AKIRIN2 ALG6 ANAPC4 ANKRD26P3 ANKRD30A ANKRD9 APOBEC1 ARFGEF3 ARHGEF12 ASB14 ATG3 ATP5IF1 ATP6AP2 B9D1 C1QC CBX3P2 CCDC110 CCNT2-AS1
CCR5 CD40 CD68 CDC42EP4 CDK18 CEBPA CECR3 CETN3 CLCN1 CLDN20 CLEC18A CLSTN1 CLUL1 COMMD9 CYP27B1 CYTIP DDB1 DENND1A DGKI DMBX1 DNAJC11 DSCR4 DYRK2 EDARADD ELP4
ENDOV ENSA EPB41L1 EXOSC3 FAM107A FAM161B FEM1C FGF20 FLJ41455 FOXB1 FUT2BP GALR3 GCM1 GHRH GIT1 GLIS3-AS1 GPAT3 GRK4 GTF2A2 GUCY1B2 GUSBP2 H3-3B H4C2 HCCS HCRTR2
HEMGN HIRIP3 HOXD12 HOXD9 HSPA6 IDO1 IDUA IFNA8 IL10RB-DT IL21 ING4 INPP5E IRF9 KCNE3 KCNIP2-AS1 KCNQ1DN KERA KHDC1L KRT77 KRT82 KRTAP4-12 LACC1 LACTB2 LAG3 LIFR-AS1
LIMK1 LINC00928 LINC01133 LINC01362 LINC01365 LINC01516 LOC100128198 LOC100129112 LOC100130705 LOC100130992 LOC100131053 LOC100506083 LOC100506470 LOC100506489 LOC100506530 LOC100507201 LOC101927003 LOC101927196 LOC101927274 LOC101927292 LOC101927616 LOC101928001 LOC101928663 LOC101928710 LOC101928809
LOC101928847 LOC101928961 LOC101928973 LOC101928989 LOC101929153 LOC101929690 LOC145474 LOC149351 LOC150005 LOC157740 LOC283214 LOC283665 LOC51145 LOC646870 LPAR1 LRP2BP LRRC10B LRRC2-AS1 LRRC74B LRRTM1 LTC4S MAGEE1 MAPKBP1 MFAP1 MLKL
MOSPD2 MOSPD3 MRLN MSRB3 MSS51 NCBP2AS2 NDP NDST3 NF2 NFE2 NPY1R NR2C2AP NR5A2 NRG4 NUDT19 OAZ1 OCRL OLIG1 OTUD4 P2RY1 PAXIP1-AS2 PCSK2 PDE4C PDE6G PDS5B
PFKFB1 PIRT PITPNA PKDREJ PMEPA1 PRAC1 PRND PROK2 PRSS37 PSMB4 QSOX2 RAB30-DT RAD21-AS1 RAP1A RBM19 RNF138 RNF166 SCN1B SCNN1B SDCBP SEMG1 SERPINA12 SGMS1 SIRPA SIX6
SLC12A4 SLC23A3 SLC25A34 SLC47A1 SLITRK1 SMARCC1 SMTNL2 SNHG1 SNHG7 SNRPC SNTN SRPK3 STAMBP STX4 STXBP1 TAFA4 TAGLN3 TAS2R10 TCP10L3 TEAD2 TECR TECRL TENT5D TMEM205 TMEM38A
TMT1B TNFSF12 TPM3 TPRKB TRAJ17 TRBV27 TRIM17 TRIM39 TRIM68 TRIP10 TRPC4AP TSPYL2 TTTY5 TUT4 TXLNG VAV1 WDR7 ZBTB9 ZFHX3 ZFP2 ZFP91 ZNF195 ZNF395 ZNF90 ZNRF4
